Organism: Homo sapiens
Source: Harmonizome dataset LINCS L1000 CMAP CRISPR Knockout Consensus Signatures
Set type: gene perturbation
Association: gene-gene associations by differential expression of gene A following perturbation of gene B
Measurement: gene expression by L1000 assay

Increased expression (249):
TACSTD2, MYBPC1, GABRP, SERPINA1, FXYD3, XIC, S100A9, S100P, ANXA1, SLC5A6, KLK6, IFI44, IFI27, EPCAM, S100A7, MYO1C, KRT15, CXCL2, S100A8, IFIT1, MAFB, CLIC5, CYP1B1, SLC6A14, ATF3,
AZIN1, LAMP3, KRT23, CSTA, TNFSF10, ELF5, KRT19, MMP7, SELL, ROBO1, IFI44L, EFEMP1, ALCAM, TTN, CYP4B1, CDH1, MME, RSAD2, TM4SF1, TCTA, MMP12, MB, H1-2, CLDN8, NHS,
LYN, ISG20, IFIT3, DKK1, GPRC5A, MX1, IFI6, USP18, PCTP, FCN1, GALNT3, LTF, ATP6V1C1, IL1RN, LGMN, ABLIM1, CAVIN2, ISG15, GREB1, IFIH1, PEG3, CHST15, MYL2, H2AC6, SLN,
CDH3, IKBKE, OAS2, ALDH5A1, GGH, CEMIP, DLK1, CLDN10, RGS10, ESRP1, NT5E, GUCY2C, PAPSS2, ASAP1, GBP1, KLK10, NAMPT, SMPX, COQ8A, GIMAP6, CTSH, ACTA1, CXCL8, DEPP1, HNMT,
LY96, H2BC5, RBMS1, EMP1, PITX3, PHLDA1, STAT1, SLPI, NFIB, C5AR1, SCGB2A1, PRKCQ, CD52, KLF2, TNNC1, ANXA3, PAH, NCOA3, TBC1D4, BCL2A1, MYH2, PCLAF, STEAP1, PALMD, TNNC2,
MYL1, RRM2, TMEM100, H2AC8, PDLIM5, ARPC5, PI3, SPP1, ACOX1, CHI3L2, THBS1, RAD23B, CANX, MYOF, CD93, CSRP3, TPM3, NEK7, MPO, SP100, PLN, LGR5, ORM1, HOMER1, CES1,
KLHL41, DNAJA3, COL14A1, CHP1, SH3YL1, RPRD1A, SMC1A, HMGCS1, OAS3, LTBP2, TFRC, SMYD2, RARRES1, RFC3, HERC6, ADH1B, EMC2, DOK5, TSPAN8, UNC45A, IFIT2, LY6D, SORD, PAPSS1, H2BC9,
CAST, CD163, CDKN1A, ZNF706, NUSAP1, FABP4, THBD, NCF2, MYOT, MSMB, PADI2, TUG1, C7, NEAT1, CHI3L1, MYOZ2, GCA, TBXA2R, TGM2, SP110, DENND2D, DAAM1, EIF2S3, CLDN4, SERPINB1,
TNNI2, TRAPPC2, PLAUR, CEACAM6, TLR5, KCTD12, TFPI, MUC16, YAP1, TASP1, GNS, CFLAR, CDS1, NMD3, CKM, PPBP, WNT5A, TCAP, ZBTB10, SMIM8, TRIM29, MX2, BEX3, NFE2L3, ACP5,
PLSCR1, CAPN3, TDRD12, DDX60, ACTA2, RTCA, ACTN2, HIRA, MGP, MSLN, SRD5A1, SPINT2, CEP15, MCL1, BCL6, PSMA5, CCNB1, H2AC25, EXOC5, EGR2, FDX1, FABP5, OAS1, LXN

Decreased expression (248):
RNPS1, CD320, MAP7, SLC6A8, METRN, CHAC1, PRDX2, CYFIP2, CA12, HLA-DPA1, SPRED2, KDM5D, BSG, FBN2, TPSAB1, SLC3A1, CXCL14, SLC38A1, TBC1D16, RPS4Y1, PLAAT3, CNPY3, PLK1, TIMM22, GNA11,
COL6A2, EMP3, SKIC2, ETFB, EIF1AY, NPTX2, DNAJC12, MAZ, YTHDF1, TLE5, SNCA, AKAP8L, CHKB, SCG5, PKM, MIOS, GTF3C1, COL9A2, FAM13A, WTAP, PIN1, FOXO4, APOD, TGFB1, FXYD2,
REEP1, INPP5A, MRPL12, COL4A6, FST, SERPINE2, KLRK1, SEL1L3, CDA, IL13RA2, GRIA2, BMP2, S100A4, SOWAHC, TIMP4, TFF1, DDX3Y, TXLNA, COL9A3, SPATA20, CYBA, TADA3, NAPA, MET, SLC4A2,
ERBB3, RNF167, NDRG1, ABHD17A, BMERB1, AUTS2, GNAO1, JCHAIN, RBPJ, MXRA7, CDC34, MRPL28, POLD2, ZNF395, CGA, PDGFD, AURKB, GAS6, POLR2E, PPP1R1A, PNPLA6, ALDOA, ATP5F1D, AKT1, PTP4A2,
ZNF91, HBB, IPO13, ID1, LPAR1, COL6A1, NARF, HMG20B, PRKCSH, MFAP2, WASF1, MMP3, SELENOP, GFUS, LTBP4, LMNB2, PROCR, U2AF2, AKR1B1, TLN1, SORBS3, PAFAH1B1, EFHD2, NPRL2, TUFM,
INTS1, SRRT, PCSK1, PRKCZ, PTMS, TRIM28, IL10RA, LIN28A, FAM117A, PPP1CA, CDC20, IGFBP6, PAX6, GCG, MAP2K2, CXCL9, CTSZ, PPARG, PA2G4, GPC4, NVL, ANPEP, MGLL, DSE, MOK,
TMEM106C, KRT14, POLE, COLEC12, RNF40, IGFBP3, RERE, LUZP1, TACC3, RABEP2, AUP1, SIX2, PPP1R14B, ZNF768, MLST8, CAV1, POLR2L, EXOSC4, LGALS1, VARS1, LPCAT1, POLR2I, CFD, PTBP1, CNOT3,
TUBB4B, ABCA2, FSTL1, TENT5C, DNM1, DOCK1, NETO2, LIMA1, SNRNP70, BAD, ADCY9, NUCB1, ACTMAP, IRX5, CSK, FKBP8, SLC1A1, PMPCA, TNK2, TSPAN4, MEA1, SLC37A4, ZDHHC14, LEFTY1, SF3A2,
FASN, MGAT4B, HOXC10, DNAJC4, RORA, FURIN, DIXDC1, RNH1, GOLM1, OSBPL10, DACH1, FAM149A, JMJD6, FCGBP, PRRC2A, SST, PMF1, ABCA7, SLC29A1, MMP2, SF3B4, PPME1, CSNK1D, MAPK8IP3, KHSRP,
PAEP, UBE2M, SRM, SERPINB6, KLC2, SMAD7, ABHD14A, PMEPA1, ZNF574, GSTP1, CLEC3B, THOC6, YWHAE, TIMM44, VPS37B, HLA-DRA, PDE4D, COPE, PFN1, ABCC3, CENPT, DOHH, SPRY4

Gene set: CDK8
cyclin-dependent kinase 8. The protein encoded by this gene is a member of the cyclin-dependent protein kinase (CDK) family. CDK family members are highly similar to the gene products of Saccharomyces cerevisiae cdc28, and Schizosaccharomyces pombe cdc2, and are known to be important regulators of cell cycle progression. This kinase and its regulatory subunit cyclin C are components of the RNA polymerase II holoenzyme complex, which phosphorylates the carboxy-terminal domain (CTD) of the largest subunit of RNA polymerase II. This kinase has also been shown to regulate transcription by targeting the CDK7/cyclin H subunits of the general transcription initiation factor IIH (TFIIH), thus providing a link between the 'Mediator-like' protein complexes and the basal transcription machinery. [provided by RefSeq, Jul 2008] (NCBI Entrez Gene Database, 1024)
Link: https://ncbi.nlm.nih.gov/gene/1024
